NUP85
Homo sapiens, Harmonizome dataset CM4AI KOLF21J CRISPRi Gene Perturbation Atlas

nucleoporin 85kDa. This gene encodes a protein component of the Nup107-160 subunit of the nuclear pore complex. Nuclear pore complexes are embedded in the nuclear envelope and promote bidirectional transport of macromolecules between the cytoplasm and nucleus. The encoded protein can also bind to the C-terminus of chemokine (C-C motif) receptor 2 (CCR2) and promote chemotaxis of monocytes, thereby participating in the inflammatory response. Alternative splicing results in multiple transcript variants. [provided by RefSeq, Dec 2014] (NCBI Entrez Gene Database, 79902)

Set type: gene perturbation
Association: gene-gene perturbation associations by differential expression of gene A following perturbation of gene B
Measurement: gene expression by RNA-seq

Increased expression (458):
CALCRL ZBTB6 PLA2G6 JAKMIP3 PACSIN1 COL16A1 HHLA1 SIAH3 ADGRA2 GABRA4 ZNF599 MASP1 FGF14 C16orf89 RIPPLY3 DNAH7 GALNT9 STAT5A RPS25 TCIRG1 CAMK1 COL4A3 RELL2 MUTYH ZNF175
SOX21 PPP2R5B SKAP1 PEMT HCN3 RPL8 SMARCD3 CCDC120 NACA TBL3 ITGA9 ELAPOR1 CSTB LHX4 RPS3A ALDOA NAT9 SHISAL2A GORASP1 GABRE RPS27A ZNF280B GPLD1 FRMPD4 CNOT8
ROBO1 CUTC YIF1B RAB9A FAM24B GNLY TUFT1 MITF PTK6 HGD DGAT2L6 ECSCR HMGCL PRICKLE3 TRIM36 FBXL2 NIPSNAP3A ARAP2 RSPH3 GALR3 EGFLAM ZNF747 CATSPERT NECAB1 KDELR1
UBE2T CAPS MPL MPZ CYP26A1 ADAMTS4 IL11RA USP21 COLEC10 DPYSL3 ETNK2 GPD1L TNFSF10 PHKG1 TRDN FABP5 SPOCD1 TAF1B TRIM41 RET DTX3L TRPV4 KCNE2 RAB23 ARRDC2
CCT6A PER2 ADAMTSL4 CA2 PRKAA2 CHGB GDNF GNRHR FCGBP ZBTB42 DPYD ATXN1 TBX19 RUNDC3B GLYAT OPRD1 GJB3 AADACL3 NUDT18 MEF2C CACNA1H SYCP3 ADAT3 SLC15A2 LRRIQ4
MSS51 PLEKHM3 ABCC6 CNTN5 PHF19 GPR37 TBC1D24 PIM1 FKBP2 YIPF2 GBP1 OTOS HTATSF1 PDE4D CADM3 VN1R2 MYB HTR3E CMKLR1 ZNF443 THBS3 ASB4 ANO8 TBC1D30 DUSP1
RHCE PSPN MACROH2A1 CLTRN TMEM238L H4C11 SMIM45 C19orf85 IFT70A REELD1 LINC02762 IL6ST-DT SPMIP11 TERB1 MARCHF9 TENT4B SEPTIN5 TEDC1 HASPIN SHISAL1 TASL CNMD KICS2 CABCOCO1 ECRG4
SPMAP2L RIT2 LYSMD1 GOLGA6L4 FAM178B TMEM233 ZIC4 TMEM17 BTRC IL17RB CDK1 KCNAB3 LYSMD2 ZBTB12 KLHL35 ARHGDIG RNPEPL1 LBHD1 PITPNM1 DDX43 NFIL3 CAPN13 ACHE PTPRB RPL10
RNF212B CP TEX2 STARD8 FAM131C PABPC1L2A PNPLA1 GPR82 GPR87 GDF3 PMP22 ST3GAL5 YTHDF1 UBXN8 TPTE HBQ1 A2M C1QL2 PIWIL2 SPDYE16 GJD3 EXOC3L1 ZNF860 BEST2 NAP1L5
RFX8 CLC GAB1 KLK10 ALPK1 TTC16 DACT1 IGF1 KLK15 SMAD6 SYNE1 ULK3 SIT1 DSE NLRC5 TTLL11 RAB40A EMILIN3 CHRNA3 APOM ZNF471 ZKSCAN4 TMEM161A TMEM54 PTPN20
MAOA MXRA5 IER5L RORC COL11A2 NGF FHAD1 MOB3C JMJD4 TBPL2 ZFP69B NGFR AVIL KLK14 CNGB3 NFATC4 HPD RPL9 RPL5 WFDC3 ZNF624 PCDHGA8 C19orf44 CAMK2B POLR3H
PINK1 APBB3 GABRR2 HSD17B3 PEBP4 PROSER3 SSR2 HTR1E FRAT1 JSRP1 PTGES3 SEC14L4 LAPTM4A HMCES CXCR4 CLRN1 CRYBB1 NUTM1 S100A10 AKR1B1 KIF9 F11 OXSM LRRN3 PF4
CACTIN ANKRD63 ANKRD65 DXO INPP4B SLC4A4 ATP1A3 RIN1 SPINT2 OTP AMPD3 RDH16 UNKL ADAMTS17 RBP1 VIPR2 IL17C VPS35 KCNK15 HPCA NOTCH4 KLHL17 DNAH1 GNB3 INSL3
DENND2D NOXRED1 SIDT2 ZNF264 ITIH4 ITIH6 CFD ARTN TCEAL5 ZNF879 RAD9B DLEC1 CXorf58 FBRS ACRBP FGF4 PLA2G3 DGKQ ALDH8A1 PLA2G10 NKX6-3 PGM2 POU5F1 CHCHD2 RHBDF1
DAZAP1 CLPSL2 ATP6V0C ADM5 SLC8A3 CTSK PLXND1 B4GALNT2 CRYBA4 LPAR6 ABCA12 RHBG RBM20 RRP8 HLA-C NRBP1 ZBED8 SNTN TGM4 SLX1A AMDHD2 ASAH2B EEF1A1 ANAPC2 PADI2
CBR3 FRMPD3 ADRA1A FCHSD1 CELSR3 GNMT CCDC160 PLCD4 A1CF RGS6 SDHA SLC24A1 SDC4 BCL2L13 IFITM1 SLC22A15 DRAP1 CTH APOE CHAF1B PYCR1 SLC25A3 FGGY CLDN7 TERF1
MANF AP2B1 PSMB5 GFPT1 MRPL27 NET1 ALS2 LSM8 ALG13 HMGN3 WDR45B PLSCR1 AP1S2 WDR53 BICD2 TBC1D15 SCCPDH MYADM IFITM2 RPL7A PARP11 NABP2 PKN1 RASSF1 ZNF233
AGER STAC3 UBE2D4 GPR27 GRIN2D GAPDH CIAO2B AK3 GRID2IP RYBP SRSF8 ZNF510 BCKDHA SAMD3 RPL7 TIMM23B DPY19L3 RMDN1 ZNF17 ARFRP1 CHST6 RPS5 CCDC9 GPHA2 STARD5
BCAP31 NOTCH1 PITPNM3 IL18BP RPS15A PSMA1 RPLP0 VAPA

Decreased expression (250):
FILIP1L, ATF2, GAK, ATN1, TAF4, ZNF594, RAB38, ARHGDIA, MNT, ABHD13, PIK3R3, ZNF26, NR2C2AP, SLC25A15, SFI1, SPINK8, BCL9, POMT1, H2AC12, HRAS, KCTD2, VMA22, SUPV3L1, ORAI1, CRYGD,
CEBPD, TRMT44, C1RL, MED20, MOB4, FAM169A, FMN2, MED11, NDST3, CILP2, ARHGEF5, THAP2, TP73, PRICKLE1, HMGXB3, TMEM120A, PLEC, COLEC12, ESRRG, RNH1, ATXN7L1, TGFBI, HEXB, EIF5, SENP1,
B3GALT1, JDP2, TDRD5, MROH6, PLK3, NAGA, ASPN, SNX4, RUNDC3A, PNMA3, AKT1, NHEJ1, WDTC1, DLD, MED18, AKR1C1, PHKG2, FST, LASP1NB, ABHD14B, TEP1, LAMA2, COL13A1, ZNF682, ABCB10,
SLC35A2, PNPLA5, PM20D2, TRIP13, TMEM43, DNAJC30, SCN4B, PHETA2, ZFTA, TMEM268, CSTPP1, CCN1, SLC7A10, NOM1, ZNF76, RCAN3, CC2D1B, MYOF, C1QTNF6, RPH3AL, ESPL1, KLF16, SSC4D, NCSTN, PIGW,
PIGH, ZNF853, AIP, ZNF283, GOLGA4, IL12RB2, RAB42, FOXD3, ZNF777, AMPH, POLR2A, DOLK, MAD2L1BP, COX6B2, SLC25A14, MBD6, PEX3, SLC35D1, RAP1GDS1, ZNF157, HLA-E, NSUN3, RHEBL1, RGS14, TGFA,
ATP2C1, ARNT2, DHX16, DNAJC19, PCYT2, FOXJ2, KCNK5, TBC1D25, PRPF3, WDR76, ZNF678, PRNP, YAF2, TMEM109, ACOX3, GNA11, ADAM9, ERCC5, TMEM130, MORN1, STRA6, WDR91, PWP2, CA5B, C16orf46,
PPFIA4, ABLIM2, ALOX12B, KCMF1, RPL36AL, OSCAR, NEDD1, NUP155, SHARPIN, SNCG, DNASE1L1, NADSYN1, MTCP1, TOM1L2, BTG2, DUS4L, PMS2, SSH3, HACD4, RBM38, SPAG5, ZNF394, ZFP37, DCHS1, ZNF391,
FGF2, FANCD2OS, GALC, METTL13, SDAD1, RCN3, DEF6, TET2, IQSEC2, STAG1, DPH6, SMOX, GEMIN2, TBCEL, DNAJB9, PRDM11, GRIK1, ITGB1BP1, SNTG1, CASK, P4HTM, EIF3J, KIF26A, KPNA6, NEK10,
ZNF275, FERRY3, ACY1, TRMT9B, BRD3OS, RWDD3, MAPKAP1, TSR1, ZMAT3, LSR, RNGTT, ARMC10, IGF2BP1, HARS1, URI1, ARHGAP17, OSBPL2, PDE4C, SATL1, FXYD7, IER5, SETMAR, GLYATL1, NTRK3, NALF2,
PLOD1, RMP24, TAPT1, EDRF1, DNALI1, RIC1, EXOC2, CCDC137, OAZ2, AHCYL2, PLAG1, HACE1, CST3, FSD1L, PCYT1A, BEX5, SCN9A, SLU7, TIGD1, SLCO5A1, CHST10, TOR2A, ERN1, PHF3, CDC16
